Organism: Homo sapiens
Source: ChEA3 benchmark signatures
Content: genes that go up after a single transcription factor is knocked out, knocked down or overexpressed (GEO study)

Genes (323):
ABCE1, ACTG1, ACTR3, ADAM9, ALDH9A1, AMD1, ANKHD1, ANP32B, ANXA2, ANXA5, ARPC3, ATP1B3, ATP5F1B, ATP5F1E, ATP5MC3, ATP5MF, ATP5MG, ATP5PF, ATRAID, BANF1, BASP1, BEX3, BIRC2, BTBD1, BZW1,
CALM2, CBX3, CCDC59, CCNB1, CCNB1IP1, CCT3, CCT4, CCT8, CDC123, CDK1, CDK2, CDKN2C, CHCHD2, CKS1B, CKS2, CLIC1, CLIC4, CNN3, COCH, COMMD8, COPS5, COX5A, COX5B, COX6C, COX7A2L,
COX7B, COX7C, COX8A, CS, CSTB, CSTF3, CTCFL, CTNNB1, CTPS1, CXADR, CYC1, DAZAP2, DCTN6, DCUN1D1, DDAH1, DDB1, DDRGK1, DDX47, DDX5, DEK, DHCR24, DLD, DNAAF2, DONSON, DPM1,
DRG1, DSG2, DYNC1I2, DYNLL1, DYNLRB1, ECH1, ECT2, EEF1B2, EIF1, EIF1B, EIF3D, EIF3M, EIF4A1, ENAH, ERBIN, EXOSC8, FAM168B, FAM3C, FAM8A1, FANCI, FBL, FDFT1, FSTL1, FTH1P5, GABARAP,
GAR1, GGH, GHITM, GINS1, GLO1, GOT2, GPX4, GSTO1, GTF2B, GTF2F2, GUSB, H3P6, H4C3, HAT1, HDAC2, HDHD5, HIF1A, HIGD1A, HINT1, HMGB3, HMGN1, HMGN2, HMGN3, HNRNPA0, HNRNPA1P10,
HNRNPA3, HNRNPK, HNRNPR, HSPA1B, HSPE1, HUWE1, ID3, ID4, INTS13, IRAK1, ISOC1, ITGAE, ITGB3BP, ITM2B, ITPA, JPT1, JTB, KPNA2, KPNB1, LAPTM4A, LBR, LTA4H, LTN1, MAPRE1, MCM6,
MDH1, MGST3, MIR1244-3, MIS18A, MMADHC, MORF4, MORF4L1, MORF4L2, MRPL22, MRPL3, MRPL42, MRPS17, MRPS30, MRPS33, MRPS35, MT1H, MTX1, MXI1, MXRA7, MYL12B, MYL6, NACA4P, NAE1, NAP1L1, NBPF10,
NDUFA3, NDUFA7, NDUFAF4, NDUFB1, NDUFB3, NDUFC2, NDUFS1, NDUFS3, NDUFS5, NEDD8, NHP2, NNT, NOL11, NUP133, OPHN1, ORC6, OXCT1, PABPC3, PAPOLA, PARG, PCLAF, PDCD10, PDIA3, PDIA6, PEG10,
PFDN1, PFDN5, PFKP, PGD, PIN4, PMAIP1, POLR1D, POLR3B, POP7, PPIA, PRDX4, PRPF40A, PSMA1, PSMA3, PSMB2, PSMB3, PSMB4, PSMD10, PTCD3, PTTG1, QPCT, RAD21, RAI14, RAP1A, RAP1B,
RARS1, RB1CC1, RBBP7, RBM4, RBX1, REXO2, RFC2, RLIM, RNF138, RNF187, RPL10A, RPL13AP6, RPL17, RPL19, RPL24, RPL26, RPL28, RPL34, RPL35, RPL39, RPL4, RPL6, RPL7, RPLP1, RPS14,
RPS17, RPS21, RPS27A, RPS29, RRAGA, RRP1B, RTCB, SAE1, SCML1, SELENOT, SET, SF3B5, SKP1, SLIRP, SNRNP27, SNRPA1, SNRPB2, SNRPC, SNRPD1, SNRPG, SNX3, SPINT2, SRP14, SRSF3, SSBP1,
SSR2, STT3A, SUCLG1, SUMO2, TAGLN2, TBCA, TBCB, TCEAL1, TDG, TDP2, TENT4A, TIPARP, TMA7, TMCO1, TMEM230, TMEM59, TMSB10, TPT1, TRMT11, TSPAN13, TUBA1A, TUBA1B, TUBA1C, TUBB2B, TUFM,
TXN, TYMS, U2AF1, UBAC1, UBE2E1, UBE2E3, UBE2V1, UBL5, UFC1, UNC119B, UQCR11, UQCRB, UQCRC2, VAMP7, VAMP8, VPS26A, XIST, XPO1, YWHAE, ZMPSTE24, ZNF146, ZNF227, ZWINT

Experiment: HNF1B OE HUMAN GSE3308 CREEDSID GENE 1750 UP
